DPCD
Homo sapiens, Harmonizome dataset CM4AI KOLF21J CRISPRi Gene Perturbation Atlas

deleted in primary ciliary dyskinesia homolog (mouse).  (NCBI Entrez Gene Database, 25911)

Set type: gene perturbation
Association: gene-gene perturbation associations by differential expression of gene A following perturbation of gene B
Measurement: gene expression by RNA-seq

Increased expression (253):
SLC6A3 PKP1 ERN2 NOD2 SH2D6 FOXR1 PDE7B C6orf58 GABRA6 FAM86B2 KCNMB1 SLC39A4 PCDHB8 PCDHB7 NPAP1 FGD2 FAM167A GIP RXFP1 SERPINA11 BSND CYP2A13 CRB1 ZFP57 PDYN
BIRC3 CXCL2 ADAMTSL5 THEMIS GPAT2 SPAG8 ZNF804A LEP NKD2 OTOL1 CHTF8 CD22 GALP DCST1 RNF39 MYL3 CACNG1 ARRDC1 SOWAHB LGI1 SHE LRRC61 MUC20 MMP20 PRDM13
MYO1G THSD1 APOA5 SPMIP10 CFAP119 SMIM41 GOLGA6L7 BGN ZNF726 TYROBP GPR33 CXCL13 SPRR2A MYZAP MYEOV CABCOCO1 DIPK1C DRC5 EPCIP THSD8 FAM240C KIF1C-AS1 CIMAP1D OOSP4A H3C14
SMIM31 ACP4 MEIOSIN OR51M1 SPATC1 HTR3E BHLHA9 OR2AT4 NR1I2 PSAPL1 KCNG2 ACOT1 OR2A7 LOC390937 SYCP1 P2RY6 COL19A1 IAPP ESR1 ARL14EPL PARVG PRDM7 DLK1 WDR93 GPR85
GPR83 STARD6 MS4A13 CDSN C1QTNF1 XPNPEP2 LRRC43 CAMK2B CALHM1 CLEC4D CBX8 TTC9B SHISA8 VWA3B PPP1R14D RNF128 KLK11 TTC16 KCNA5 DCLK2 TMEM132D MR1 RNF112 GP2 AMIGO1
EFCAB9 GRK7 BTNL9 HHLA2 CXCR6 NOX3 TEX12 LRRC19 CALR3 TTC29 TMEM255A ZNF831 EVI2A GJC2 GOLGA8R CCDC175 GALNTL5 OR52N2 DMRTB1 GSDMA FBXO15 ADCY4 HLA-DOB TMPRSS7 CFAP61
PLCL1 RPGRIP1 NT5C1A SLC38A3 PSG1 CYP2D6 NOTCH4 KLHDC1 ITGAL ASAH2 AGR3 SDSL AOC3 C22orf23 CDKN2B CIB3 CD86 POTEI KCNJ15 CD80 COL22A1 OR14A16 APOL6 PRSS50 ASCL2
FLNC GPRC5D TCN1 CARD6 DCAF12L2 SPDYE2B OR9Q1 PHOSPHO1 FAM110D ZNF287 CHRNB2 ZNF600 TMBIM1 PNRC1 DIPK1A CYB561D1 FBXO48 EEIG1 QPRT CUL1 GLUL PKM UBQLN2 NAA35 DEXI
SEMA5A CIPC SELENBP1 TMX1 AARS2 CDC23 AP1B1 CAND1 LDHD CATSPERQ TWIST2 SPEF2 SP140L NPPA TMEM74B NUTM2G SPAG4 S1PR5 HSF5 ITPRIPL1 MORN5 TMEM229B ZNF30 TXNDC16 RCN2
SLCO1A2 SH3GLB1 ACTR1B NABP2 DHX9 GAPDHS STX12 TMA16 PSMA5 GPR137B ZNF879 HEMK2 PALD1 BZW2 CTCF CEBPA MAP3K6 MMACHC BBC3 EXOSC1 PELI1 USP36 SDR39U1 NMI ZNF232
ARHGAP25 LRRC47 NOTCH2

Decreased expression (103):
IFT70B, ELMO3, UNC13C, MEI1, USP50, KCNE2, UPP2, RNASE1, ACADL, C17orf100, JPH2, BOLL, SCN2A, RENBP, CHCT1, SPACDR, PYCR3, CCDC92, CD79B, TSGA10IP, PPP1R42, SERTAD4, CLDN5, PTPRQ, DDX43,
STAB1, HOGA1, TPPP2, JSRP1, AMN, OXSM, KLK4, CD27, C2CD4C, WNT4, MUC16, COQ4, ZFAND2A, PROS1, GGT7, LRP10, POLA2, SMAD9, INPP4B, FNDC5, PYY, CCDC74B, TMEM114, KLK8, CDH26,
BCL6B, DCDC1, SEMA4G, RNF144A, CMIP, DGKE, TRIM25, CISD1, WDR3, EVA1A, SSC4D, BLTP2, NBPF10, DECR2, NECAB3, SYBU, TRIM68, DNAAF11, RNF213, HDAC7, PAQR4, NT5C, ZNFX1, SURF2, KRABD2,
IMPACT, TRDMT1, GABRB3, ZNF276, LRWD1, BCS1L, ZNF91, NDUFA11, FADS1, VPS16, BNIP3, ARFGAP3, SLC60A1, PLPP1, SESTD1, SLC6A11, MCM6, CUTA, ZNF391, CBR4, MAP7D3, BBS12, CAPN6, CLEC2L, TRAIP,
ZNF443, EAPP, ZNF418
